CPC014 VCAP 24H-s1014-10.0
Homo sapiens, Enrichr library LINCS L1000 Chem Pert

Set type: genes differentially expressed after treatment with a drug or compound
Resource: https://clue.io/

Up-regulated or higher (55):
- ARHGAP28 (Rho GTPase activating protein 28)
- CHRDL1 (chordin like 1)
- AAGAB (alpha and gamma adaptin binding protein)
- CLTA (clathrin light chain A)
- ATP6V0C (ATPase H+ transporting V0 subunit c)
- CLCN7 (Cl-/H+ antiporter 7)
- CEP68 (centrosomal protein 68)
- AKR1C3 (aldo-keto reductase family 1 member C3)
- CACYBP (calcyclin binding protein)
- ZC3H7B (zinc finger CCCH-type containing 7B)
- PLS1 (plastin 1)
- DPM3 (dolichyl-phosphate mannosyltransferase subunit 3, regulatory)
- BCLAF1 (BCL2 associated transcription factor 1)
- NRSN2 (neurensin 2)
- CBFA2T2 (CBFA2/RUNX1 partner transcriptional co-repressor 2)
- KYAT3 (kynurenine aminotransferase 3)
- HK2 (hexokinase 2)
- CFAP45 (cilia and flagella associated protein 45)
- PIGB (phosphatidylinositol glycan anchor biosynthesis class B)
- CCDC91 (coiled-coil domain containing 91)
- GHR (growth hormone receptor)
- CDKN2D (cyclin dependent kinase inhibitor 2D)
- NOTCH1 (notch receptor 1)
- CDC14B (cell division cycle 14B)
- NRTN (neurturin)
- P2RY13 (purinergic receptor P2Y13)
- BCL6 (BCL6 transcription repressor)
- CROCCP3 (CROCC pseudogene 3)
- CRISP1 (cysteine rich secretory protein 1)
- MSH6 (mutS homolog 6)
- HLA-DRA (major histocompatibility complex, class II, DR alpha)
- CA12 (carbonic anhydrase 12)
- SPP1 (secreted phosphoprotein 1)
- LHCGR (luteinizing hormone/choriogonadotropin receptor)
- BAX (BCL2 associated X, apoptosis regulator)
- ENPP1 (ectonucleotide pyrophosphatase/phosphodiesterase 1)
- SIRT3 (sirtuin 3)
- TMEM94 (transmembrane protein 94)
- MIA2 (MIA SH3 domain ER export factor 2)
- ABL1 (ABL proto-oncogene 1, non-receptor tyrosine kinase)
- AKT3 (AKT serine/threonine kinase 3)
- APMAP (adipocyte plasma membrane associated protein)
- XBP1 (X-box binding protein 1)
- IKBKB (inhibitor of nuclear factor kappa B kinase subunit beta)
- NAXD (NAD(P)HX dehydratase)
- CLEC4A (C-type lectin domain family 4 member A)
- ENSA (endosulfine alpha)
- DBP (D-box binding PAR bZIP transcription factor)
- BABAM2 (BRISC and BRCA1 A complex member 2)
- CHRNA4 (cholinergic receptor nicotinic alpha 4 subunit)
- TMEM230 (transmembrane protein 230)
- GNB5 (G protein subunit beta 5)
- CCDC144A (coiled-coil domain containing 144A)
- CEP85 (centrosomal protein 85)
- AKT1 (AKT serine/threonine kinase 1)

Down-regulated or lower (18):
- MYL9 (myosin light chain 9)
- ICA1 (islet cell autoantigen 1)
- CD320 (CD320 molecule)
- DUSP3 (dual specificity phosphatase 3)
- CARHSP1 (calcium regulated heat stable protein 1)
- ARHGAP35 (Rho GTPase activating protein 35)
- ATP4B (ATPase H+/K+ transporting subunit beta)
- BAHCC1 (BAH domain and coiled-coil containing 1)
- ARHGAP15 (Rho GTPase activating protein 15)
- EED (embryonic ectoderm development)
- CLINT1 (clathrin interactor 1)
- SMNDC1 (survival motor neuron domain containing 1)
- EHD3 (EH domain containing 3)
- CRACDL (CRACD like)
- IRF5 (interferon regulatory factor 5)
- AKAP13 (A-kinase anchoring protein 13)
- CREM (cAMP responsive element modulator)
- HFE (homeostatic iron regulator)
